Organism: Mus musculus
Source: Enrichr library RNAseq Automatic GEO Signatures Mouse
Set type: genes differentially expressed between conditions of a GEO RNA-seq study

Up-regulated or higher (250):
Prkcd, Wwp2, Cd52, Tubgcp2, Stk10, BC067074, Inpp1, Unc119, Ighv1-7, Phka2, Pik3cg, Cd300lf, Ighj4, Cacna1b, Snhg16, Glb1l2, Srsf5, Milr1, Ccl8, Nlrp1b, Skint3, Stap1, Pla2g7, Il9r, Tnip1,
Iglv3, Mtdh, Lyl1, Ubash3b, Tnfaip3, Bcap29, Cyfip2, Ctss, Ccl5, Cx3cr1, Pld4, Irf7, Sp110, Pilra, Sh2d1a, Itga4, Cd300c2, Sema4d, Nsun3, Apobec1, Gsdmd, Txnip, Rfx5, Atosa, H2-M3,
Myo1g, Sp140l2, Serpina3g, Birc3, Aif1, AC168977.1, Neurl3, Acod1, Fbxl9, Tlr7, Arid3a, Ifitm6, Nfkbie, Ly6a2, Rassf5, Etv6, Relb, Klrk1, Nfam1, Galns, Cybb, AC125149.3, Igsf6, Ttc7, Plbd1,
Ifi211, Cln6, Msr1, Pirb, Slfn2, Wsb1, Casp3, Ddx60, Tmem26, Sh3bp2, Nxpe1-ps, Spi1, Fancd2, Lcp2, Naip2, Hnrnpd, Ugt1a7c, Sla, Irf5, Oas1a, Themis2, Myo1f, Hpgds, Naip6, Slc25a45,
Psmb8, AIM1, Pde1b, Lair1, Gngt2, Rbm3, Casp1, Cyrib, Trim30a, Itgal, Marco, Wfdc17, Mettl27, Lyn, Tmem154, Plekho2, Cd300a, Arl5c, Arglu1, Hexb, Pitpnm1, Mx1, Cd180, Psap, Tlr13,
Csprs, Cd300ld3, Gas7, Tyrobp, H2-Q4, Hcls1, Psmb9, Evi2a, Ptk2b, Gpcpd1, Slc11a1, Phf11b, Tifa, Ms4a7, Nr3c2, Msrb1, Lsp1, Zc3h6, Bcl2, Alkbh3, Fgr, Aoah, Spn, St8sia4, Galnt6,
Ms4a6c, Alg6, Fgl2, Plac8, Ifi203-ps, Acsf2, Fscn1, Trpm2, Hap1, Coro1a, Gm11735, Gpr65, Pilrb1, Oas3, Lilrb4a, 1700048O20Rik, Hck, Myo15b, Gm15433, Ccdc125, St8sia6, Ncf2, Ccr5, Slamf7, Xcr1,
Pik3ip1, Csf1r, Igkj5, Hprt1, Slfn9, Fxyd5, Irf4, Ncf4, Cyba, Serpinb1a, Rnase6, Ttc39b, S100a8, Naip5, Prcp, Gpr55, Apbb1ip, Pdcd1lg2, Kynu, Tnfrsf1b, Sp100, Gm8494, Dach1, Lacc1, Lrrc25,
Lcp1, AI607873, Emilin2, Serpinb10, Itgam, Clec12a, Adamts6, Dhx58, Mefv, Tm6sf1, Slamf9, Slc2a6, Ppfia4, Fus, Oasl1, Pou2f2, Xlr, Tox, Sp110-ps1, Atp1a3, Cd300lb, Kpna2rt, Stxbp2, Hmgn2, Plek,
Lgals3bp, Pilrb2, Cirbp, Slc2a9, Ccdc122, Nfkb2, Il10ra, Casp4, Mgst2, Blm, Glp1r, H2-Q6, Fyb1, Apobr, Spata13, Arap1, Mmp12, Ly75, Rap1gap2, S100a9, Csf2rb, Zfp688, Ccr2, Cd68, Ifi204

Down-regulated or lower (250):
1700020L24Rik, 1810010H24Rik, 1810055G02Rik, 4833439L19Rik, 4930486L24Rik, AA986860, Ahsa1, Ahsa2, Aktip, Alas2, Ankrd33b, Areg, Arhgap10, Arl4d, Banp, Bicd2, Boc, Bpgm, C2cd2l, Cables1, Cacybp, Camk2n1, Camsap1, Camsap2, Carhsp1,
Carmil1, Cars1, Caskin2, Ccdc117, Ccdc85a, Ccnd3, Cct3, Cd300lg, Cdkn1a, Cdr2, Cep104, Chordc1, Ciart, Cldnd1, Coq10b, Coro2b, Creld1, Crem, Ctla2b, Cyp8b1, Daam2, Dapk1, Dapk3, Dcun1d2, Dll1,
Dnaja1, Dnaja4, Dnajb1, Dnajb2, Dnajb4, Dtna, Dusp3, Dusp8, Dynll1, Eftud2, Epb41l4b, Epha2, Erlin1, Errfi1, Fam13a, Fam78b, Fgf2, Fgfr3, Fkbp14, Fkbp4, Fkbp5, Fmnl2, Foxf1, Foxk2, Gm15459,
GM42641, Gm43595, Golga4, Gpr153, Gprasp1, Grb10, H2ac25, H2ac7, H2bc4, H3c14, H3c15, H3c4, Hba-a1, Hba-a2, Hbb-bs, Hbb-bt, Heatr5a, Hsp90aa1, Hsp90ab1, Hspa12b, Hspa4, Hspa4l, Hspa5, Hspa8, Hspb1,
Hspb8, Hspd1, Hspe1, Hsph1, Hyal2, Hyou1, Id1, Ipo13, Ipo7, Irx1, Irx2, Ism1, Jag1, Jag2, Jagn1, Jcad, Jdp2, Kank3, Kcne2, Kcnj15, Kcnk1, Klc1, Klf15, Klf4, Klhl2,
Klhl21, Klhl29, Kpna1, Kpna2, Krt80, Lims2, Lrp11, Lrrc8a, Mafg, Map3k6, Medag, Meox1, Mfap2, Mkks, Mmaa, Mmp19, Mmp28, Mob2, Morc4, Mpdz, Mpp3, Mras, Mrps6, Mst1r, Mtmr4,
Mxd4, Mxra7, Myrip, Nes, Nherf2, Nkd1, Nova2, Npr3, Nr4a3, Nrarp, Nrgn, Nudc, Olfm2, Id3, Otud7b, P4ha1, P4ha2, Per2, Phaf1, Phlda1, Phlda3, Pid1, Pierce1, Pkp4, Plat,
Plod1, Ppl, Ppme1, Ppp2r5b, Proser2, Prrg3, Prx, Ptges3, Ptges3-ps, Pwwp2b, Pxdc1, Rab3ip, Rap1gap, Rapgef5, Reep1, Rfng, Rgcc, Rnf39, Rock2, Ror2, Rptn, Rtkn2, Rybp, Sec14l1, Sema3f,
Serpinh1, Sertad1, Skil, Slc25a25, Slc25a51, Slc27a4, Slc35f5, Slc38a4, Slc5a3, Sorbs3, Sox13, Spon2, St13, St3gal2, Stip1, Stk32a, Stk40, Stx2, Tamalin, Tcim, Tcn2, Tead2, Tead4, Tmem33, Tmtc3,
Tob1, Trak2, Trib2, Trim16, Trip10, Trp53inp2, Tspan11, Tspan5, Txlng, Ube2f, Usp31, Vangl1, Wfdc1, Wnt7b, Wsb2, Ywhah, Zbtb46, Zfp111, Zfp12, Zfp365, Zfp57, Zfp623, Zfp664, Zmat3, Zmym1

Gene set: Zpbp2-Ormdl3 Region Clock Zt10 GSE136233 1
Study: GSE136233
